Organism: Homo sapiens
Source: Enrichr library LINCS L1000 Chem Pert
Set type: genes differentially expressed after treatment with a drug or compound
Resource: https://clue.io/

Up-regulated or higher (19):
RPA1 EPHA3 AKR1C2 NR3C1 DNAH3 CCND1 REEP4 LLPH HES1 COL1A1 CCNA2 RREB1 PPIG DST CSN3 CMAS IL27RA CACNA1F NPEPL1

Down-regulated or lower (20):
- EFCAB14 (EF-hand calcium binding domain 14)
- ADAM12 (ADAM metallopeptidase domain 12)
- HLA-DMA (major histocompatibility complex, class II, DM alpha)
- TCERG1 (transcription elongation regulator 1)
- ALX4 (ALX homeobox 4)
- RFX5 (regulatory factor X5)
- ATP6V1D (ATPase H+ transporting V1 subunit D)
- SESN1 (sestrin 1)
- RUVBL1 (RuvB like AAA ATPase 1)
- NOS2 (nitric oxide synthase 2)
- SH3BP5 (SH3 domain binding protein 5)
- SMNDC1 (survival motor neuron domain containing 1)
- PTPN1 (protein tyrosine phosphatase non-receptor type 1)
- CYP1A1 (cytochrome P450 family 1 subfamily A member 1)
- H3C8 (H3 clustered histone 8)
- LINC01565 (long independently transcribed non-coding RNA 1565)
- CISD1 (CDGSH iron sulfur domain 1)
- POP4 (POP4 ribonuclease P/MRP subunit)
- ARHGAP25 (Rho GTPase activating protein 25)
- GABRR2 (gamma-aminobutyric acid type A receptor subunit rho2)

Gene set: CPC012 A375 6H-BRD-A19248578-10.0
